# PMPCB

Organism: Homo sapiens
Source: Harmonizome dataset CM4AI KOLF21J CRISPRi Gene Perturbation Atlas
Set type: gene perturbation
Association: gene-gene perturbation associations by differential expression of gene A following perturbation of gene B
Measurement: gene expression by RNA-seq

peptidase (mitochondrial processing) beta. This gene is a member of the peptidase M16 family and encodes a protein with a zinc-binding motif. This protein is located in the mitochondrial matrix and catalyzes the cleavage of the leader peptides of precursor proteins newly imported into the mitochondria, though it only functions as part of a heterodimeric complex. [provided by RefSeq, Jul 2008] (NCBI Entrez Gene Database, 9512)

Increased expression (400):
COL4A4, MPV17L, RUMY2, SRPX, GPR139, SLC25A48, NODAL, CFAP53, ADAM8, ZBTB22, DPYSL4, ARMC3, VASN, NBPF14, PRR15, OSCAR, DUSP1, TRPC3, TCTN2, VPS11, IPO13, SLC5A8, DNAJB2, USP21, SOX21,
SLC4A10, ADAM28, CLIP4, IKBKE, PLSCR2, ARHGAP27, SLC35G1, SGMS2, PRKCD, ADAMTS14, FXYD3, SPATA45, TMEM79, SBSPON, INKA1, TRPV4, CENPVL3, NAXD, ZBTB7C, ABITRAM, LOC112694756, PYY, ADCY8, PLPP7, FOXO3B,
RELA, PLEKHA2, GBGT1, MAPK3, PCDHA12, CPA6, SCARF2, TJP3, EGFL6, PGAM2, CHADL, PDE6A, MYBPHL, CHRND, PCDHB3, NOXO1, EGFLAM, IGFL2, SLC26A7, RENBP, FGF22, PRSS36, GLYAT, SMN2, FOXL2NB,
L3HYPDH, SMC1B, CHRNG, GPR162, C7orf25, SACK1A, PCDHB5, PKP3, RUNDC3A, TRPV3, CPT1A, GSTM3, SLC5A11, FRMD8, ZNF800, SERF1A, LMO2, SERF1B, PTGES3L, RET, OPRL1, SSTR2, PNCK, CEP19, CCDC68,
ADTRP, DEFB124, KCNB1, NOTUM, HYAL3, ERN2, TSC22D4, ADAMTSL2, NOL4, CA9, MICALL2, PPP1R1C, IQCE, ARSI, IQCC, CLEC19A, FBLN7, KIRREL2, C17orf114, GRID1, TMPRSS7, ACSL6, IGSF23, DUSP13B, NGEF,
TRPA1, STAC3, NDP, SPATA1, PTK2B, PYROXD2, PXDC1, MMD2, PNPLA1, ZAR1L, HAL, ELOVL2, RHCE, FKBP2, IFT70B, IFT70A, LOC124902694, SPDYE10, ATP5MGL, POU2AF3, SHISAL1, EOLA1, LORICRIN, GUCY1B1, NAA80,
ELAPOR1, NECTIN4, MELTF, RIPOR1, ERVW-1, KY, MPPED1, GTSF1, AMBP, TNFRSF18, IFIT2, PTPRU, SVEP1, ACOT8, EFHB, ELAVL4, ZNF597, CES3, USH1G, ARHGDIG, SCARA5, CFHR3, MYT1L, FLT3, COL20A1,
FAM43A, ACTA1, GOLGA6L9, RNF103, DLC1, EXOC3L2, CREB3L3, C1QTNF2, PRRT1, BBS12, SH3TC2, LEF1, MYH15, ACP5, HCN4, CXCL17, OR2AT4, ULBP3, SLC22A25, COL6A3, TGFBR3, PCGF1, ADGRD2, PSORS1C2, NUTM2G,
PRRX1, PRR15L, TMIGD3, MXRA5, CSAD, HSF5, VSTM1, SMYD2, CPZ, TTYH2, CCDC73, NCR3LG1, BMX, CABP1, RWDD2B, HTR1B, ANKRD7, REEP6, SLC51B, RPP14, NOS3, ATP10B, TLCD2, KCNJ11, KCNJ13,
STARD5, FUT4, PENK, ARMCX6, NTN5, EPDR1, MTHFSD, PDCL2, AKR1B15, C12orf60, GABRR3, CRYBB3, MAMLD1, ANKRD65, PF4, CDH12, RNFT1, HGH1, OXSM, MCAM, CAMK2A, TMEM61, WFDC8, ADAM7, TNNI3K,
HHATL, PRSS3, VWA3A, CCDC184, SMKR1, RAB40A, RAB40B, SLC14A1, OR56A1, PCDHGA2, DRD5, RABGGTA, DRD3, SIT1, LETM2, EFCAB3, ADGRA2, SLCO2A1, CDH15, HYPK, GORASP1, DERL3, SLC22A9, NPIPA5, NPIPA2,
UPP2, COL15A1, CFD, DGKQ, SGCD, TMEM121, ST8SIA4, SORBS3, SMCO2, RSPH1, SNAP91, MMP21, IL2RB, WAS, IL6ST, ADH6, SPEG, RASSF6, TEAD3, NCCRP1, CHD1L, RFX6, NPTX1, EVI2B, ABI3BP,
CHRNA10, PVALB, TPH2, WNT9A, ZNF165, ZNF343, CALY, GNMT, TRHR, RAB7B, SPDYE2B, CLEC4A, MSANTD1, PADI4, NELL1, MAFK, SCN1A, RARRES1, C16orf54, ZNF487, RHOU, DENND2D, CHTF8, SLC22A2, CD22,
TUSC1, PLA2G2A, SERPINB4, OXER1, GPRASP1, SRCIN1, C11orf71, C1QTNF6, PCIF1, KIAA2013, UBE4A, SCAF1, PDPK1, RTL8B, TAF1B, ZBTB25, API5, CAMSAP2, STXBP5L, MLLT3, FGF14, TMEM190, RAMP2, CENPA, SRBD1,
KLF6, SEC14L4, FOXO6, HYDIN, RPS6KA6, BCAP31, FER, SORCS3, DENND6B, IFIT1, MYOCD, LIN37, LRRC27, SERPINE3, DIP2B, DCLK1, ZBTB35, SEC23IP, TNIP2, PMEPA1, TMX3, MAPKBP1, ARMCX1, TP53BP1, RPGRIP1L,
MGME1, DDT, CCNB1IP1, TNFAIP8, UPF3A, ENSA, LIN9, SYPL1, EIF2B2, WEE1, CAAP1, COMMD1, SRGAP2C, P3H2, TJP2, NISCH, TSLIG1, PLEKHA5, ADAM23, MBNL1, COX14, SETD4, CEP83, ARHGAP8, RALGPS1

Decreased expression (184):
CCDC200 GCNA TRIM23 TUBG2 AMN1 MTNAP1 LRP10 CALCB UBXN6 MTSS1 NUP62CL GLI1 RECQL4 NME9 ANKRD13B BCS1L DOC2A JMJD4 CAV2 TMEM115 CDC42BPG SPIN4 METTL18 MLLT6 IRAK1
GPR27 ESPN NIPSNAP3A RNF212 FOXB1 ZNF747 PARP12 ZMAT1 MMP23B ZCWPW2 ZNF174 RAC2 PPP2R5B LCMT2 NCKIPSD TBC1D10B AHR KLHL11 IL11 FLRT2 SEC14L2 H3C1 UPK3BL1 TMEM35A NPY1R
TAS2R20 INF2 KLK10 TGFB1I1 PROSER2 RETREG1 TMT1A PCSK4 ARHGAP45 ZNF304 IGFBP5 ST7 TMED3 OSER1 ENTPD1 TRAPPC12 SLC30A6 SPOUT1 MRM1 ORMDL3 ABCA7 CDRT4 GNS KCNK5 SIN3B
PMEL EZH1 AXIN1 YAE1 SLC29A1 RIMKLA CENPC CD276 RHOXF1 CCDC167 AGA PACSIN3 GDI1 ADAT1 PDE4DIP MRI1 UBL4A TMEM266 PCTP BBS7 KIT CLSPN CPAMD8 MKNK1 MTMR14
GLYR1 NDUFAF1 CCSER2 JAK2 ITPRID2 SWAP70 PTPN11 DDIAS KCTD9 RPAP3 SYT16 RASSF3 DDX55 ACSL3 CA11 SMC2 ZNF439 RPS11 SLX4IP MRPS17 C21orf91 PTPN2 CABYR NUDT1 PPIB
PIGC LRRC3B CDC25B SEC31B ARNT2 NFIC EDNRA SLC2A8 GABRG3 MTSS2 DCAF4 NXT2 MIER2 HSPB1 HMGN2 ATP5IF1 GOLT1A TWF2 TMUB2 C6orf136 STARD10 MISO1 TMEM222 ALDH4A1 RBP7
DGKA BRPF3 ZNF175 KRTDAP RELL2 ZC3H10 ATRIP ABHD14B JAK3 ZNF689 KIAA0408 IGLON5 ANGPTL1 PPP1R2 CTU1 ALKBH7 TGFBR1 FGF2 CIPC FRMPD3 DYNLL2 COG3 CD24 CERK RPS6KA5
FGD6 ATAD2B CTNND1 CCNJL TIMCC LMBR1L TRAPPC13 MAPDA TPMT
